# Tubulin inhibitor 6_SNU-1

Organism: Homo sapiens
Source: Harmonizome dataset Tahoe Therapeutics Tahoe 100M Perturbation Atlas
Set type: drug perturbation
Association: gene-drug perturbation associations by differential expression of gene following drug perturbation
Measurement: gene expression by RNA-seq

Tubulin inhibitor 6 perturbation in SNU-1 cell line (Tahoe Therapeutics)

Increased expression (100):
HDAC9, POTEF, PDE4D, HNRNPA1, NFAT5, ANXA1, PCBP2, ZNF608, EEF1A1, KMT2E, ZEB1, EIF4A2, PPP1R15A, CITED2, MYOF, PDE4B, MYL6, PABPC1, PPP3CA, SOX6, SSBP2, FER1L6, WAC, SPATS2L, TACC2,
DSCAM, CRIM1, PDGFC, ECT2, YAP1, NPM1, DYRK1A, APLP2, TPM3, FAM91A1, ARIH1, VMP1, EPS8, INTS6, TSC22D1, HSP90AB1, ACTG1, FXR1, ZSWIM6, SYNE2, KPNA4, AHCYL2, BACH2, TEAD1, EML4,
AEBP2, DIAPH1, WNK1, EZR, HSP90AA1, RPS12, KMT2C, SPTBN1, ENO1, HSPA8, RRM2, RCOR1, PHLDA1, FAM168A, USP47, CORO1C, MACROD2, BRD2, N4BP2L2, ZFAND3, MLIP, RBM5, CRY1, SOX9, P4HB,
SGMS2, ATOSA, CCNL1, CCNY, ARID5B, RBPJ, EIF4G1, B2M, FNIP1, VEGFA, SFPQ, GPBP1, HDGF, SEPTIN9, PLK2, RPL3, ANLN, SPTAN1, UBC, PUM1, PICALM, KIF5C, JMJD1C, TIAM2, BDP1

Decreased expression (100):
GAPDH PTMA HSPA5 TPT1 CACNB4 RBMS3 IMMP2L TXNRD1 FLNB B3GALT1 SCD CALM2 TMSB4X NBEA INPP4B RPL34 ENOX1 S100A6 BMP10 RPS24 RPLP0 CCND1 MTHFD1L RPLP1 RPS23
TNFRSF11B RPL11 RPL35A DLG1 STAT1 OSMR PYGB S100A4 RPS21 NF1 NFIA GOLGA4 GNAS SMYD3 RPL12 GCNT1 CAMKMT RPL32 ZBTB20 EXOC6B RPL31 SERPINB1 MAP3K2 S100A10 ENOSF1
CD55 ADNP RPL26 RPS6 RPS19 HSPD1 ANK2 EFNA5 PAICS SLC38A2 KHDRBS1 NAP1L1 MYL12B SPRY4 TMSB10 PAN3 CPED1 RHBDD1 PNISR METTL15 AGAP1 RTN4 TMEM263 SBF2 NEBL
RRBP1 TBC1D22A RPL13A RPS27A HNRNPK NUCKS1 PGK1 FKBP10 CMSS1 ARL4C ERO1A RPL9 IRF2BP2 DIAPH2 SREBF2 ACBD6 RPL27A HJURP DGKH MAP4 VCL RPL5 GPHN EHBP1 TTC28
